PHC1
Homo sapiens, Harmonizome dataset CM4AI KOLF21J CRISPRi Gene Perturbation Atlas

polyhomeotic homolog 1 (Drosophila). This gene is a homolog of the Drosophila polyhomeotic gene, which is a member of the Polycomb group of genes. The gene product is a component of a multimeric protein complex that contains EDR2 and the vertebrate Polycomb protein BMH1. The gene product, the EDR2 protein, and the Drosophila polyhomeotic protein share 2 highly conserved domains, named homology domains I and II. These domains are involved in protein-protein interactions and may mediate heterodimerization of the protein encoded by this gene and the EDR2 protein. [provided by RefSeq, Jul 2008] (NCBI Entrez Gene Database, 1911)

Set type: gene perturbation
Association: gene-gene perturbation associations by differential expression of gene A following perturbation of gene B
Measurement: gene expression by RNA-seq

Increased expression (258):
FABP9, OSGIN1, MYBPC3, IL5RA, SH2D6, FRMD1, WT1, LYVE1, MFAP5, FCRL5, SLC23A3, SLC39A4, SOX18, TEX13A, SRPX2, TMPRSS11A, HLF, USP26, IYD, SLC26A9, SERPINA10, RSPH6A, CABP4, PPBP, NXPH3,
BRINP2, TRPV3, PRR29, HIC1, NWD2, CLCF1, ALDH8A1, LEP, AMIGO3, PITX1, ISLR2, CACNG3, WNT5A, SP6, CAPS, SFTPC, TPSD1, BAAT, C3orf22, LCN12, UMODL1, SHE, OR5V1, MISP, MUC20,
AVP, DNAH8, TAS2R5, CPNE8-AS1, ADGRG3, SPIC, OR2T8, SLC2A7, WDR64, WNT16, MYL10, MS4A5, DYNAP, IL16, PCDHGC3, VN1R2, VN1R1, RPS21-DT, NPIPA6, LOC124902436, MDFIC2, C20orf204, FYB1, STING1, TLE7,
HAO2, PTH1R, CYP21A2, CFAP52, BEST3, C1QL2, SLC9A4, OR2A14, C10orf67, ULBP1, ZSWIM2, FAM240A, TRIM67, OR2A1, DDX43, SCARA5, C1QTNF1, NPFF, ASIC4, LGSN, GDF9, PABPC1L2B, SAMD11, PGA5, PP2D1,
EXOC3L1, CDK5R2, GJD2, PRR4, GUCA1C, TRAF3IP3, MEFV, SEL1L2, KCNA7, SLC38A3, PRR23A, ALAS2, PCDHAC1, MEIS2, GBA3, HPGDS, ZMYND15, DMTN, CA5A, LAMB3, TMIGD2, CSF3R, PCDHGB7, MAB21L3, ITGBL1,
CALHM3, CREG2, TSPAN19, TBC1D10C, BPIFB4, MKRN3, KLHDC1, GLOD5, RETNLB, CBX8, KLHL1, HEATR5B, LOXHD1, CSDC2, RBBP8NL, TBC1D21, CLEC18B, PRSS33, DHH, KCNF1, BPIFC, DMRTB1, STRC, GOLGA8K, APOL3,
HLA-DQB2, RAB40AL, SERPINA5, PTCRA, ADGRF5, SIDT1, TAS2R43, IL1A, CARD6, SLC36A3, TEKT1, CLCA1, SFTA2, NUTM2D, TAS2R46, SP100, TAPBPL, FGR, PRH2, DUOXA1, INKA1, CDKN3, FBXO43, LETMD1, APOLTP,
PGAP1, ALG2, STOX2, CWC27, ARRDC3, SHPK, BCKDHA, SCRIB, EMC4, ZNF248, TRAF3IP2, POLI, CRABP2, NOL3, CENPF, CNFN, RINT1, TNIP2, HMMR, OPCML, TARS3, BACC1, DYNC1I1, PDCL2, HEPHL1,
RWDD4, TP53, TRAF6, MT1F, PAN2, PCSK1, NXPE1, EPHA5, C4orf50, PARP10, GPRC6A, RLN1, POMC, ANP32B, IMMP1L, NRK, FBXO47, SERP2, IKZF4, TSPO, NATD1, INAFM1, CTDP1, CTSA, DNAJC21,
EGFR, GBE1, RPL5, SIRT2, API5, SCAND3, ANTXR2, TOP1, GEMIN8, LSM14A, CBARP, TOR1AIP2, LAMB2, ATP6V1G1, LRRC8C, CUX1, EPN1, EEF1AKMT4, HLA-A, TMX3, MOB4, ERP29, UBIAD1, AURKA, TMSB15B,
HARS2, ALKBH5, GABRB3, TNFAIP2, MRPS17, SS18, NIFK, ALDH18A1

Decreased expression (118):
FOXD1, ABHD15, GRM6, NRSN1, CCR10, ADAMTS18, LRRC56, MYO18B, DLK1, MFNG, ITPKA, CMKLR1, SLC30A10, ACRBP, TMEM179, TMC8, FOLR1, CD274, SLC6A3, PROKR2, SVEP1, HES4, TTC39A, ZNF575, XCL1,
ALPK2, SERF1A, GZMM, NCR3LG1, PHC1, PDF, SCNN1B, ZNF703, LRMDA, GBX1, RIPPLY2, KCTD18, CDH22, MESP1, DDIT3, KASH5, ZNF843, KLK15, TNFAIP6, NOMO3, PLAC8, JAGN1, RDX, EXOSC7, GABPA,
PSMD3, SRGAP1, ZNF765, MRGPRF, FMNL1, GAREM1, ZNF233, SCN4B, LYPLA1, CCDC121, ZNF319, UPP2, SBSPON, RNF220, TMEM269, CNTN2, SSPN, AQP3, PRSS3, EGFL6, MCUB, RTN4RL2, PTK2, AMZ2, C20orf96,
ZIM3, ADCK2, TOE1, SLC22A5, HIF3A, EFHB, SERPINF1, BOP1, RAB6A, EVI2B, HMSD, POM121L2, MYLK4, ZNF157, TRMT10B, LTBR, RPRD2, C8orf82, ZNF827, GCLC, MKNK2, SNAI1, FST, LRRC4, MCRIP2,
ZNF280C, PIN1, PDE7A, ANKRD26, TMEM51, RGS6, RASEF, BLOC1S6, GRIK1, STT3A, NEB, RNF43, AGL, BPHL, KLHL21, LRFN2, RBPMS2, MYO18A
